Organism: Homo sapiens
Source: Harmonizome dataset LINCS L1000 CMAP Signatures of Differentially Expressed Genes for Small Molecules
Set type: small molecule perturbation
Association: gene-small molecule associations by differential expression of gene following small molecule perturbation
Measurement: gene expression by L1000 assay

Increased expression (50):
- COL3A1 (collagen type III alpha 1 chain)
- CCDC92 (coiled-coil domain containing 92)
- GLRX (glutaredoxin)
- H2BC5 (H2B clustered histone 5)
- CHI3L1 (chitinase 3 like 1)
- H2BC12 (H2B clustered histone 12)
- ETV1 (ETS variant transcription factor 1)
- DCN (decorin)
- ASMTL (acetylserotonin O-methyltransferase like)
- CALM1 (calmodulin 1)
- IRF7 (interferon regulatory factor 7)
- KRT5 (keratin 5)
- NOTCH1 (notch receptor 1)
- H2BC7 (H2B clustered histone 7)
- H2BC12L (H2B clustered histone 12 like)
- DUSP10 (dual specificity phosphatase 10)
- IDI1 (isopentenyl-diphosphate delta isomerase 1)
- PLPP3 (phospholipid phosphatase 3)
- CRISPLD2 (cysteine rich secretory protein LCCL domain containing 2)
- MYO1B (myosin IB)
- ACOT7 (acyl-CoA thioesterase 7)
- H2AC25 (H2A clustered histone 25)
- H2BC6 (H2B clustered histone 6)
- ALDOC (aldolase, fructose-bisphosphate C)
- H2BC9 (H2B clustered histone 9)
- BAG3 (BAG cochaperone 3)
- INSIG1 (insulin induced gene 1)
- H3C10 (H3 clustered histone 10)
- LAMP2 (lysosome associated membrane protein 2)
- TXNIP (thioredoxin interacting protein)
- CDKN1A (cyclin dependent kinase inhibitor 1A)
- H2AC6 (H2A clustered histone 6)
- MSRB2 (methionine sulfoxide reductase B2)
- UBE2A (ubiquitin conjugating enzyme E2 A)
- SFN (stratifin)
- 1060P11.3
- NEB (nebulin)
- SLC25A4 (solute carrier family 25 member 4)
- CIRBP (cold inducible RNA binding protein)
- H1-2 (H1.2 linker histone, cluster member)
- KLHDC2 (kelch domain containing 2)
- HSPA1A (heat shock protein family A (Hsp70) member 1A)
- WIPI1 (WD repeat domain, phosphoinositide interacting 1)
- CDH1 (cadherin 1)
- DDX17 (DEAD-box helicase 17)
- CEMIP2 (cell migration inducing hyaluronidase 2)
- COL11A1 (collagen type XI alpha 1 chain)
- VNN1 (vanin 1)
- CA2 (carbonic anhydrase 2)
- DUSP14 (dual specificity phosphatase 14)

Decreased expression (45):
ZNF91 PPARG AREG BMP4 SYNGR1 ABLIM1 CIAPIN1 PTGS2 CD200 DPH2 RRS1 SLC75A1 MRPL3 TIMM9 GPR171 PLBD1 NTS CFI SLC16A3 ESR1 TFPI2 ADORA2B NOP16 CEACAM6 FLI1
PEG3 MBNL2 SUV39H1 TM4SF1 MYC SPART SCD5 EMG1 MPPED2 TCERG1 TSPAN8 FOSL1 IFRD2 MAPK13 PTX3 EIF4B ID1 ANP32A EREG TSEN2

Set: BRD-K64857848_-666_HT29_6.0_h_10.0_um
